# CPC006 SKLU1 6H-BRD-K10705233-40.0

Organism: Homo sapiens
Source: Enrichr library LINCS L1000 Chem Pert
Set type: genes differentially expressed after treatment with a drug or compound
Resource: https://clue.io/

Up-regulated or higher (95):
- ZRSR2 (zinc finger CCCH-type, RNA binding motif and serine/arginine rich 2)
- XK (X-linked Kx blood group antigen, Kell and VPS13A binding protein)
- ZZEF1 (zinc finger ZZ-type and EF-hand domain containing 1)
- ADCY9 (adenylate cyclase 9)
- FPGS (folylpolyglutamate synthase)
- POLR1HASP (POLR1H antisense, pseudogene)
- GNL3L (G protein nucleolar 3 like)
- NR0B2 (nuclear receptor subfamily 0 group B member 2)
- NR0B1 (nuclear receptor subfamily 0 group B member 1)
- EGFR (epidermal growth factor receptor)
- CASP1 (caspase 1)
- ZSCAN16 (zinc finger and SCAN domain containing 16)
- ARHGAP19 (Rho GTPase activating protein 19)
- KDM4A (lysine demethylase 4A)
- CD7 (CD7 molecule)
- ZNHIT3 (zinc finger HIT-type containing 3)
- ZPBP (zona pellucida binding protein)
- CDKL3 (cyclin dependent kinase like 3)
- ZNF646 (zinc finger protein 646)
- ZYX (zyxin)
- C5 (complement C5)
- EZH1 (enhancer of zeste 1 polycomb repressive complex 2 subunit)
- GNA15 (G protein subunit alpha 15)
- DNAI2 (dynein axonemal intermediate chain 2)
- INHBE (inhibin subunit beta E)
- NPAS2 (neuronal PAS domain protein 2)
- MBD3 (methyl-CpG binding domain protein 3)
- FBXL12 (F-box and leucine rich repeat protein 12)
- CCHCR1 (coiled-coil alpha-helical rod protein 1)
- GDI2 (GDP dissociation inhibitor 2)
- RELB (RELB proto-oncogene, NF-kB subunit)
- KRT84 (keratin 84)
- ESR1 (estrogen receptor 1)
- MFSD1 (major facilitator superfamily domain containing 1)
- ZNF787 (zinc finger protein 787)
- RASGRP2 (RAS guanyl releasing protein 2)
- DPYSL4 (dihydropyrimidinase like 4)
- ZSCAN12 (zinc finger and SCAN domain containing 12)
- ZNF492 (zinc finger protein 492)
- BID (BH3 interacting domain death agonist)
- PTK2B (protein tyrosine kinase 2 beta)
- RGS9 (regulator of G protein signaling 9)
- NOS2 (nitric oxide synthase 2)
- HEMK1 (HemK methyltransferase 1, mitochondrial release factors N(5)-glutamine)
- BTF3P11 (basic transcription factor 3 pseudogene 11)
- ABCA4 (ATP binding cassette subfamily A member 4)
- ZP2 (zona pellucida glycoprotein 2)
- PODNL1 (podocan like 1)
- GATA2 (GATA binding protein 2)
- ZNF93 (zinc finger protein 93)
- ZNRF4 (zinc and ring finger 4)
- KDELR2 (KDEL endoplasmic reticulum protein retention receptor 2)
- DLEC1 (DLEC1 cilia and flagella associated protein)
- ACTG1 (actin gamma 1)
- CA4 (carbonic anhydrase 4)
- ARHGAP28 (Rho GTPase activating protein 28)
- BPHL (biphenyl hydrolase like)
- ZNHIT2 (zinc finger HIT-type containing 2)
- IL27RA (interleukin 27 receptor subunit alpha)
- AAGAB (alpha and gamma adaptin binding protein)
- TIMP3 (TIMP metallopeptidase inhibitor 3)
- CLEC7A (C-type lectin domain containing 7A)
- PRKAG2 (protein kinase AMP-activated non-catalytic subunit gamma 2)
- IL22RA1 (interleukin 22 receptor subunit alpha 1)
- PTMA (prothymosin alpha)
- ZNHIT1 (zinc finger HIT-type containing 1)
- TRIM13 (tripartite motif containing 13)
- CDK10 (cyclin dependent kinase 10)
- CDC14B (cell division cycle 14B)
- NOTCH2 (notch receptor 2)
- MST1R (macrophage stimulating 1 receptor)
- TOX (thymocyte selection associated high mobility group box)
- SHTN1 (shootin 1)
- IL13RA1 (interleukin 13 receptor subunit alpha 1)
- FOSL1 (FOS like 1, AP-1 transcription factor subunit)
- PPP1R12B (protein phosphatase 1 regulatory subunit 12B)
- ZNHIT6 (zinc finger HIT-type containing 6)
- PPP2R3B (protein phosphatase 2 regulatory subunit B''beta)
- HBB (hemoglobin subunit beta)
- APOE (apolipoprotein E)
- CYP2W1 (cytochrome P450 family 2 subfamily W member 1)
- EIF5A (eukaryotic translation initiation factor 5A)
- ARHGAP33 (Rho GTPase activating protein 33)
- LDB3 (LIM domain binding 3)
- NRP2 (neuropilin 2)
- FZD1 (frizzled class receptor 1)
- GATA1 (GATA binding protein 1)
- ZNF783 (zinc finger protein 783)
- NR4A2 (nuclear receptor subfamily 4 group A member 2)
- ZNF79 (zinc finger protein 79)
- HDAC6 (histone deacetylase 6)
- COL1A1 (collagen type I alpha 1 chain)
- KDM3A (lysine demethylase 3A)
- NR3C1 (nuclear receptor subfamily 3 group C member 1)
- ADD3 (adducin 3)

Down-regulated or lower (57):
- AAK1 (AP2 associated kinase 1)
- ABHD5 (abhydrolase domain containing 5, lysophosphatidic acid acyltransferase)
- ACTB (actin beta)
- ACTL7A (actin like 7A)
- ALDH6A1 (aldehyde dehydrogenase 6 family member A1)
- ALG5 (ALG5 dolichyl-phosphate beta-glucosyltransferase)
- AOX1 (aldehyde oxidase 1)
- AURKA (aurora kinase A)
- BAIAP2 (BAR/IMD domain containing adaptor protein 2)
- BAMBI (BMP and activin membrane bound inhibitor)
- BCKDK (branched chain keto acid dehydrogenase kinase)
- BCL10 (BCL10 immune signaling adaptor)
- BET1 (Bet1 golgi vesicular membrane trafficking protein)
- C11orf71 (chromosome 11 open reading frame 71)
- C14orf93 (chromosome 14 open reading frame 93)
- C2CD2 (C2 calcium dependent domain containing 2)
- CASKIN2 (CASK interacting protein 2)
- CCDC59 (coiled-coil domain containing 59)
- CCL18 (C-C motif chemokine ligand 18)
- CCNL2 (cyclin L2)
- CDC45 (cell division cycle 45)
- CENPC (centromere protein C)
- CETN3 (centrin 3)
- CNPY2 (canopy FGF signaling regulator 2)
- COL10A1 (collagen type X alpha 1 chain)
- CRB1 (crumbs cell polarity complex component 1)
- CTNNA1 (catenin alpha 1)
- CUL9 (cullin 9)
- DCTN6 (dynactin subunit 6)
- DHRS7B (dehydrogenase/reductase 7B)
- DLK2 (delta like non-canonical Notch ligand 2)
- DNTTIP2 (deoxynucleotidyltransferase terminal interacting protein 2)
- DOCK9 (dedicator of cytokinesis 9)
- EID1 (EP300 interacting inhibitor of differentiation 1)
- EIF4B (eukaryotic translation initiation factor 4B)
- EIF4EBP1 (eukaryotic translation initiation factor 4E binding protein 1)
- ELAVL4 (ELAV like RNA binding protein 4)
- FAM193A (family with sequence similarity 193 member A)
- FEV (FEV transcription factor, ETS family member)
- FH (fumarate hydratase)
- GABRA4 (gamma-aminobutyric acid type A receptor subunit alpha4)
- HLA-DMA (major histocompatibility complex, class II, DM alpha)
- INPP1 (inositol polyphosphate-1-phosphatase)
- MBNL1 (muscleblind like splicing regulator 1)
- MIF (macrophage migration inhibitory factor)
- NR2C2 (nuclear receptor subfamily 2 group C member 2)
- NR2E1 (nuclear receptor subfamily 2 group E member 1)
- OLFML2B (olfactomedin like 2B)
- PRCP (prolylcarboxypeptidase)
- RAMP2 (receptor activity modifying protein 2)
- RBKS (ribokinase)
- RMC1 (regulator of MON1-CCZ1)
- RSU1 (Ras suppressor protein 1)
- RTN2 (reticulon 2)
- SKIC2 (SKI2 subunit of superkiller complex)
- STX1A (syntaxin 1A)
- ZMIZ1 (zinc finger MIZ-type containing 1)
